CD37
Homo sapiens, Harmonizome dataset LINCS L1000 CMAP CRISPR Knockout Consensus Signatures

CD37 molecule. The protein encoded by this gene is a member of the transmembrane 4 superfamily, also known as the tetraspanin family. Most of these members are cell-surface proteins that are characterized by the presence of four hydrophobic domains. The proteins mediate signal transduction events that play a role in the regulation of cell development, activation, growth and motility. This encoded protein is a cell surface glycoprotein that is known to complex with integrins and other transmembrane 4 superfamily proteins. It may play a role in T-cell-B-cell interactions. Alternate splicing results in multiple transcript variants encoding different isoforms. [provided by RefSeq, Jul 2008] (NCBI Entrez Gene Database, 951)

Link: https://ncbi.nlm.nih.gov/gene/951
Set type: gene perturbation
Association: gene-gene associations by differential expression of gene A following perturbation of gene B
Measurement: gene expression by L1000 assay

Increased expression (250):
HSPA1A, GNAS, IFI27, RNF167, PROM1, TRIM22, SLC2A10, MT1E, CDKN1A, CRYAB, FBXO11, GABRP, MX1, C3, SCGB2A2, DUSP5, CRABP2, IFI16, DHRS2, EFHD1, PTGER4, MT1X, PEG10, KRT23, TFPI2,
SGK1, AHNAK, KRT7, AREG, VAMP1, GABARAPL1, MAP1LC3B, CRABP1, OXTR, SFRP1, IFI44L, ADH1B, S100P, SIK1, TXLNA, SLC38A1, PLIN2, ANXA1, MT1F, TIPARP, DKK1, KCNJ16, CXCL12, MCL1, PLSCR3,
TNFAIP3, CYP4B1, MIR22HG, NEAT1, PEG3, AKR1B10, PLK2, AQP3, PHLDA1, MFAP5, ISG15, RTN2, SCAF4, HMOX1, IFIT1, TIMM22, GREB1, IL6ST, KLF4, ABLIM1, PRNP, MARCKS, RIGI, CXCL8, OPN3,
TACSTD2, PTP4A1, INPP4B, ZBTB10, CDH2, VTCN1, RBMS1, IL6, LGALS3BP, SPTBN1, GRAMD2B, RECK, F3, ZC3HAV1, IGF1R, KRT19, ADM, SERPINB2, UCHL1, EIF5A, CCN2, INAVA, ZNF281, KRT5, MT1H,
PHACTR2, PABPC4, TLE4, AKAP12, GNAI1, WIPI1, HSPH1, STOM, BTG1, HSP90AA1, S100A10, PSCA, PERP, MAB21L1, CP, MT1G, TNFRSF10B, LAMB1, OGN, ALB, DAAM1, KCTD9, RAPGEF2, IFIT2, APOD,
BCAS1, IER5, IL1B, MT1M, TM4SF1, ZMAT3, BMP7, PIP4K2C, MAOB, KRT14, DYNLL1, LITAF, TSC22D2, ZFAND5, CCNG2, OAS2, SGCE, NRCAM, ABAT, STX16, RNASET2, IFI6, MICB, P4HA2, TPD52,
UCP2, AKR1C2, ALDH8A1, SORBS2, ADIRF, ACAT2, HOMER1, ACTA1, FXYD3, TGFBI, CCDC88A, HMBOX1, CMAS, MT1HL1, KRT15, RSAD2, SRPX, NFIB, FGF1, HSPA2, HLA-DQA1, PELI1, CSRP2, TRIM29, SLC6A14,
CA2, PADI2, PDLIM2, CADM1, BBOX1, GPR137B, NPC2, IL6R, KLF6, MACIR, S100A11, ARHGEF6, TP53BP2, HSPB8, ARID4A, BEX4, GPX3, IRF9, HTATIP2, PEA15, COL9A3, GAREM1, RASA4, GAS1, KRT18,
PNMA2, ZBTB35, RAB11FIP1, MFAP3L, TBX3, TTC39A, GPX1, SLC30A1, AKR1C3, MIA, FNBP1, METRN, IL1A, PPIF, PLPP2, ZNF512B, SLC24A3, SLC7A5, ENTPD4, AMIGO2, PXDC1, ADAM12, MEX3C, TAGLN2, SERPINA5,
SP100, TJP2, NDRG2, IFIT3, BAG3, MPDZ, DUSP4, EGFL6, AQP1, AOX1, DIO1, LEPROT, CDV3, LAMA2, PLPP1, ARMCX1, PMAIP1, P2RX5, FHL1, CXCL2, TCAF1, TRAM1, PTHLH, SOBP, RRAGD

Decreased expression (249):
LOXL1, S100A9, CHAC1, CNPY3, NVL, BIRC5, BPHL, ENO2, FASN, CSTA, NELL2, HS2ST1, SIVA1, COL1A2, DEGS1, PCGF2, ABCC4, TMEM106C, AURKB, TPSAB1, NUSAP1, STXBP2, LMO3, ALDOA, BCHE,
NRGN, LYZ, PRDX4, CRYM, STEAP1, MNDA, WDR7, ELANE, MSRB1, TRAPPC2L, MPP1, SLC5A6, EGR1, LTBP1, COPS4, RNASEH2A, CHI3L1, MMP9, DDX39A, ACACA, MRPL12, RANBP1, LRRC15, ITGB3BP, AKR7A2,
MMP12, SERPINB6, PI3, DTYMK, NT5DC2, DLGAP5, BGN, RAPSN, SLC6A8, SLC37A4, ARPP19, FLOT1, MCM6, DEK, TMSB15A, HMBS, FABP6, UQCRC1, CDCA4, CENPX, ADSL, ODC1, OIP5, ITGAE, OGFOD3,
THAP7, CAMP, KLHDC3, AP2S1, H2AX, CYBB, RNASE6, SSBP2, IMPA2, NCF4, ARHGDIA, PLN, MYBL2, NQO2, MARCHF1, CXCL9, TBC1D16, CCNB2, STX10, TMEM158, GNG12, PARVB, SPINK5, MEA1, PAFAH1B3,
SFN, ASF1B, POLE2, GNG10, HOXB6, TBCD, FZD5, GZMA, RPA3, DCXR, LBR, NARF, ZNF395, HLA-DPA1, CD8A, CENPM, GZMB, POLD1, MEN1, FOXD1, DMBT1, CELP, RAMP1, HOXB7, SAMM50,
COL6A2, ACTL6A, ESPL1, MICU2, LST1, KIF20A, SPC25, SAMSN1, CDKN3, PKM, SREBF1, MLPH, NTS, NSL1, RBM3, AURKA, ABHD10, SAR1B, PRC1, NNMT, NUDT1, NUP85, NDUFB7, MCTP1, MCAT,
EPHA4, CDCA3, LYL1, CDC42BPB, XRCC6, PPP3CA, SLC3A1, MAPKAPK3, POLR2E, GTSE1, PI4KA, TMEM14B, EIF2B3, TGFB1, LSM2, TECR, GSTO1, PCK1, ACP3, ALDOC, NCAPD3, MRTO4, NXN, PTOV1, RADX,
CIAO3, NMU, TRIM28, PRDX2, POLR2L, GINS1, RAB25, MAOA, LDOC1, GCHFR, HOMER2, CD52, RNASE2, ALG5, DMXL2, CARS2, GNA11, HS3ST2, COL6A1, SERPINF1, GGA1, EPHB2, ECI2, SELENOP, GNAO1,
RCAN2, GCA, DFFA, NUDT9, RUVBL1, FCGR2B, MEIS2, NSMCE4A, CLC, RWDD1, KRT1, CST7, BTNL8, VIL1, TMEM126B, PTGS2, PPA2, GSTT1, LCP1, CABIN1, CASP10, CCNA2, PFKL, MOXD1, LORICRIN,
ADAT1, TK1, MECOM, VWA1, SERPINB4, S100A7, IFT46, INSM1, PECR, DPM3, PRR15L, DLEU1, MRPL2, ENTPD6, HOPX, ZDHHC4, ACADM, SAC3D1, RNPS1, CLEC7A, CAD, SRGN, FBXO28, LTF
